BRD-K92571446_WZ-3105_MCF7_24_h_3.33_um
Homo sapiens, Harmonizome dataset LINCS L1000 CMAP Signatures of Differentially Expressed Genes for Small Molecules

Set type: small molecule perturbation
Association: gene-small molecule associations by differential expression of gene following small molecule perturbation
Measurement: gene expression by L1000 assay

Increased expression (110):
COL3A1, LAMP3, EPAS1, HLA-DPA1, 1060P11.3, DKK3, TPP1, SDC2, ALDH1A3, CPM, CCN2, SAT1, FST, RGS5, ASAH1, BHLHE41, EIF2S3, TRA2A, BSG, HLA-C, IGFBP7, HEG1, ID4, HLA-DQA1, GSN,
SFRP1, TNFAIP3, ADD3, TPD52, A2M, SCPEP1, IGFBP2, RABGAP1L, ZDHHC11, CD46, EIF5A, BBX, GPNMB, COXFA4L2, IL7R, SDHAF3, MMP9, NPDC1, PLVAP, SFRP4, SPRY4, COL1A2, HLA-DMA, CFLAR, FOS,
PSMB8, TSPAN7, TMEM204, IFITM1, CCN1, IDO1, RAMP1, GUSBP3, PSPH, VEGFA, PLS3, PSMB9, HLA-G, GPX1, CXCL8, TYROBP, SLC6A8, ADI1, H2AZ2, COTL1, CSRP2, IGF2BP3, MDFIC, NDRG1, RGS1,
GUK1, ALDH5A1, MAOA, FOSB, GBP1, KCNS3, PTCH1, CTSZ, FABP4, NR1D2, LDHB, HDAC9, MSN, HLA-F, STEAP1, CD74, STC1, FOLH1, TGFA, CHI3L1, NT5E, EPHX1, WDTC1, TMEM158, HLA-B,
ADO, IER3, STAP2, ASPN, MXRA7, TEK, CCL5, GPX3, LYN, TSPAN4

Decreased expression (74):
AKR1C2, TSKU, ADGRG2, SCGB2A2, AURKA, CYP1B1, BASP1, TFPI, OPN3, NRIP1, CDC123, DNAJA1, H2AX, TLR4, IDI1, JCHAIN, LTF, IGF1R, CSTF1, GDI2, INPP4B, UBE2C, DLK1, ADNP, EIF2S2,
RAE1, TFAP2C, TNFRSF10B, NR2F2, CSE1L, UBE2I, CLU, DNAJB1, UBE2S, CD24, LXN, HSPH1, SLC38A2, PCNA, KEAP1, SESN1, TCN1, IRS2, NOTCH2, APPBP2, MREG, TBP, PFDN4, HSPA8, SCAND1,
TYMS, TIMM9, USP22, TFF1, DCK, GATA3, NET1, FGG, SUV39H1, AKR1C3, NPY1R, FLRT3, CDCA4, RPP38, ATP1B1, GCH1, TSPYL5, CRK, NUP62, S100A9, S100P, CCNA2, NOL11, XBP1
